Organism: Homo sapiens
Source: Enrichr library LINCS L1000 Chem Pert
Set type: genes differentially expressed after treatment with a drug or compound
Resource: https://clue.io/

Up-regulated or higher (82):
- ABI2 (abl interactor 2)
- AHR (aryl hydrocarbon receptor)
- ALDH1L1 (aldehyde dehydrogenase 1 family member L1)
- APOE (apolipoprotein E)
- ARHGAP12 (Rho GTPase activating protein 12)
- ARHGAP28 (Rho GTPase activating protein 28)
- ATP2A3 (ATPase sarcoplasmic/endoplasmic reticulum Ca2+ transporting 3)
- BATF (basic leucine zipper ATF-like transcription factor)
- BAX (BCL2 associated X, apoptosis regulator)
- CA12 (carbonic anhydrase 12)
- CACNA1D (calcium voltage-gated channel subunit alpha1 D)
- CACYBP (calcyclin binding protein)
- CBFA2T2 (CBFA2/RUNX1 partner transcriptional co-repressor 2)
- CBLL1 (Cbl proto-oncogene like 1)
- CCDC144A (coiled-coil domain containing 144A)
- CDC45 (cell division cycle 45)
- CDH3 (cadherin 3)
- CDK2 (cyclin dependent kinase 2)
- CDK2AP1 (cyclin dependent kinase 2 associated protein 1)
- CDK4 (cyclin dependent kinase 4)
- CFAP45 (cilia and flagella associated protein 45)
- CHMP2B (charged multivesicular body protein 2B)
- CHRDL1 (chordin like 1)
- CHRND (cholinergic receptor nicotinic delta subunit)
- CIZ1 (CDKN1A interacting zinc finger protein 1)
- CLASP2 (cytoplasmic linker associated protein 2)
- CLCN7 (Cl-/H+ antiporter 7)
- CLPX (caseinolytic mitochondrial matrix peptidase chaperone subunit X)
- CLTA (clathrin light chain A)
- COL1A1 (collagen type I alpha 1 chain)
- CPNE6 (copine 6)
- CR2 (complement C3d receptor 2)
- CRISP1 (cysteine rich secretory protein 1)
- CRISP3 (cysteine rich secretory protein 3)
- CRK (CRK proto-oncogene, adaptor protein)
- CYCS (cytochrome c, somatic)
- DCAF6 (DDB1 and CUL4 associated factor 6)
- DLGAP1 (DLG associated protein 1)
- DLGAP4 (DLG associated protein 4)
- DNAJC9 (DnaJ heat shock protein family (Hsp40) member C9)
- DSG2 (desmoglein 2)
- DSTNP2 (DSTN pseudogene 2)
- DTL (denticleless E3 ubiquitin protein ligase adapter)
- EHBP1 (EH domain binding protein 1)
- ELP4 (elongator acetyltransferase complex subunit 4)
- EP400 (E1A binding protein p400)
- EPRS1 (glutamyl-prolyl-tRNA synthetase 1)
- FRS2 (fibroblast growth factor receptor substrate 2)
- GMFB (glia maturation factor beta)
- GMNN (geminin DNA replication inhibitor)
- GNB5 (G protein subunit beta 5)
- GPR12 (G protein-coupled receptor 12)
- GTF2H2B (general transcription factor IIH subunit 2B (pseudogene))
- GTPBP8 (GTP binding protein 8)
- INVS (inversin)
- ITCH (itchy E3 ubiquitin protein ligase)
- LMX1B (LIM homeobox transcription factor 1 beta)
- MPZL1 (myelin protein zero like 1)
- MSH6 (mutS homolog 6)
- NAXD (NAD(P)HX dehydratase)
- NCAPD2 (non-SMC condensin I complex subunit D2)
- NOTCH1 (notch receptor 1)
- PDE3B (phosphodiesterase 3B)
- PMAIP1 (phorbol-12-myristate-13-acetate-induced protein 1)
- POLR1HASP (POLR1H antisense, pseudogene)
- PRAF2 (PRA1 domain family member 2)
- PRDM10 (PR/SET domain 10)
- PRDM16 (PR/SET domain 16)
- PTK2B (protein tyrosine kinase 2 beta)
- RNF34 (ring finger protein 34)
- RPL39L (ribosomal protein L39 like)
- SMC1A (structural maintenance of chromosomes 1A)
- STK10 (serine/threonine kinase 10)
- TMEM50A (transmembrane protein 50A)
- TRIM13 (tripartite motif containing 13)
- TRIM2 (tripartite motif containing 2)
- ZNF816 (zinc finger protein 816)
- ZNF93 (zinc finger protein 93)
- ZNHIT1 (zinc finger HIT-type containing 1)
- ZP2 (zona pellucida glycoprotein 2)
- ZPBP (zona pellucida binding protein)
- ZRSR2 (zinc finger CCCH-type, RNA binding motif and serine/arginine rich 2)

Down-regulated or lower (46):
COL8A1, CTR9, ANXA11, CACNA1I, CLSTN1, ERAL1, PAX8, BBIP1, ME2, CFHR4, CHD7, ATF7IP, CGREF1, LRRC15, CHML, CPS1-IT1, KCTD5, CCND2, SHTN1, DNAH17, ISL1, PPAT, FRZB, TSKU, PPP2R5D,
GRK3, DSCR4, CCNC, DKFZP434A062, RETREG2, DRAM1, CPM, URI1, ADRB2, ADCY2, PRR5, NPR2, APBA1, XBP1, ADAM3A, CALU, HOXB8, CDC42EP2, ARL4D, DMWD, EPOR

Set: CPC006 HA1E 24H-BRD-K45399554-10.0
